Organism: Homo sapiens
Source: Harmonizome dataset CMAP Signatures of Differentially Expressed Genes for Small Molecules
Set type: small molecule perturbation
Association: gene-small molecule associations by differential expression of gene following small molecule perturbation
Measurement: gene expression by microarray

Increased expression (98):
A4GNT, ACP3, ALOX5AP, ATP1B2, BAIAP3, C11orf21, CAND2, CARF, CD200, CDH6, CEACAM21, CEP112, CHST1, CLIP2, CSNK1G1, CTSF, DENND5B, EGF, EHD1, EVA1B, FEZ1, FEZ2, FGF4, FLJ22184, FOXG1,
GAS7, GLP1R, GPSM3, GRM7, GSTM5, H2AC4, H2AX, HES2, HIC2, HLA-DQA1, HTR1D, ICAM1, IFT27, IL18, INHA, INHBC, ITGA2B, KCNS1, KDM4B, L3MBTL1, LEPR, LINC00597, LOX, MAGEA5P, MAPK8,
MBD2, MED25, MEG3, MR1, MST1, MTMR8, MYL4, MYO7A, NPHS2, OTUB2, PHLDB1, PKD1L1-AS1, PLAC4, PML, PMS2P3, POU5F1B, PPP5C, PRND, RGS14, RNF43, RTN2, RYR1, SCG5, SEMA4A, SERPINB13,
SIPA1, SLC19A1, STAT4, STK38, SYNC, TBC1D19, TBC1D2, TBR1, TBX3, TBXT, TK2, TNFRSF25, TP63, TRIM68, TRPM3, TRPM8, TTC38, UCP1, UTS2, VAMP1, VHL, VIPR1, VN1R1

Decreased expression (95):
- A1CF (APOBEC1 complementation factor)
- ABL2 (ABL proto-oncogene 2, non-receptor tyrosine kinase)
- ACAD10 (acyl-CoA dehydrogenase family member 10)
- ALPK1 (alpha kinase 1)
- B3GNT3 (UDP-GlcNAc:betaGal beta-1,3-N-acetylglucosaminyltransferase 3)
- B9D2 (B9 domain containing 2)
- C14orf93 (chromosome 14 open reading frame 93)
- C3orf18 (chromosome 3 open reading frame 18)
- C5AR2 (complement C5a receptor 2)
- CCNO (cyclin O)
- CCZ1B (CCZ1B vacuolar protein trafficking and biogenesis associated)
- CEMIP (cell migration inducing hyaluronidase 1)
- CENPQ (centromere protein Q)
- CGREF1 (cell growth regulator with EF-hand domain 1)
- DOCK1 (dedicator of cytokinesis 1)
- ELSPBP1 (epididymal sperm binding protein 1)
- ETNK2 (ethanolamine kinase 2)
- FAABTP (fatty acid amide binding transmembrane protein)
- FAM131A (family with sequence similarity 131 member A)
- FMOD (fibromodulin)
- FOLR1 (folate receptor alpha)
- FSCN1 (fascin actin-bundling protein 1)
- GADD45G (growth arrest and DNA damage inducible gamma)
- GMPR (guanosine monophosphate reductase)
- GPR27 (G protein-coupled receptor 27)
- H2AC18 (H2A clustered histone 18)
- HERC3 (HECT and RLD domain containing E3 ubiquitin protein ligase 3)
- HOXC8 (homeobox C8)
- HSPA1L (heat shock protein family A (Hsp70) member 1 like)
- IFNA14 (interferon alpha 14)
- INPP1 (inositol polyphosphate-1-phosphatase)
- IQSEC2 (IQ motif and Sec7 domain ArfGEF 2)
- IRF2BP1 (interferon regulatory factor 2 binding protein 1)
- KLHL21 (kelch like family member 21)
- KREMEN2 (kringle containing transmembrane protein 2)
- KRT6B (keratin 6B)
- LENEP (lens epithelial protein)
- LINC03124 (long independently transcribed non-coding RNA 3124)
- LOC729164
- LOXL3 (lysyl oxidase like 3)
- LYPLA2P1 (LYPLA2 pseudogene 1)
- MGC12488
- MYLK (myosin light chain kinase)
- NEAT1 (nuclear paraspeckle assembly transcript 1)
- NECTIN3 (nectin cell adhesion molecule 3)
- NKX3-2 (NK3 homeobox 2)
- NLRX1 (NLR family member X1)
- NOD1 (nucleotide binding oligomerization domain containing 1)
- NR2F1 (nuclear receptor subfamily 2 group F member 1)
- OLFML2A (olfactomedin like 2A)
- OPA3 (outer mitochondrial membrane lipid metabolism regulator OPA3)
- OR1D2 (olfactory receptor family 1 subfamily D member 2)
- OR7E156P (olfactory receptor family 7 subfamily E member 156 pseudogene)
- OSGIN1 (oxidative stress induced growth inhibitor 1)
- PARP12 (poly(ADP-ribose) polymerase family member 12)
- PCDHA5 (protocadherin alpha 5)
- PDE8B (phosphodiesterase 8B)
- POLL (DNA polymerase lambda)
- POM121 (POM121 transmembrane nucleoporin)
- PORCN (porcupine O-acyltransferase)
- PRF1 (perforin 1)
- PRRG4 (proline rich and Gla domain 4)
- RAB40C (RAB40C, member RAS oncogene family)
- RIGI (RNA sensor RIG-I)
- SCAI (suppressor of cancer cell invasion)
- SCHIP1 (schwannomin interacting protein 1)
- SDC3 (syndecan 3)
- SIX1 (SIX homeobox 1)
- SLC2A8 (solute carrier family 2 member 8)
- SLC44A1 (solute carrier family 44 member 1)
- SLC67A1-AS (SLC67A1 antisense RNA)
- SLC8B1 (solute carrier family 8 member B1)
- TICAM1 (TIR domain containing adaptor molecule 1)
- TMA16 (translation machinery associated 16 homolog)
- TMEM120B (transmembrane protein 120B)
- TMEM183A (transmembrane protein 183A)
- TMEM242 (transmembrane protein 242)
- TRAPPC14 (trafficking protein particle complex subunit 14)
- TRIM36 (tripartite motif containing 36)
- TRPM4 (transient receptor potential cation channel subfamily M member 4)
- TSPYL2 (TSPY like 2)
- TUBA3C (tubulin alpha 3c)
- UNC119 (unc-119 lipid binding chaperone)
- VPS39 (VPS39 subunit of HOPS complex)
- XDH (xanthine dehydrogenase)
- XRCC3 (X-ray repair cross complementing 3)
- ZBTB22 (zinc finger and BTB domain containing 22)
- ZDHHC14 (zDHHC palmitoyltransferase 14)
- ZFP69B (ZFP69 zinc finger protein B)
- ZNF205 (zinc finger protein 205)
- ZNF250 (zinc finger protein 250)
- ZNF286A (zinc finger protein 286A)
- ZNF324 (zinc finger protein 324)
- ZNF623 (zinc finger protein 623)
- ZNF747 (zinc finger protein 747)

Set: etanidazole-6072
